Gene set: LJP005 BT20 3H-PF-477736-10
Species: Homo sapiens
Database: Enrichr library LINCS L1000 Chem Pert
Set type: genes differentially expressed after treatment with a drug or compound
Resource: https://clue.io/

Up-regulated or higher (35):
APOLD1, AREG, BIRC3, C6orf62, CCL20, CCL4, CD55, CD9, CDH1, CXCL8, EGR1, ELOVL5, GLUL, GPR171, GREM1, HACD1, IGFBP5, IRS2, MYC, NFKBIA, NR4A2, NR4A3, PER1, PHLDA1, PTP4A1,
RGS1, RHOB, RHOBTB3, SGK1, SLC19A2, SPRY2, TSC22D3, TUBB2A, VCAN, ZNF331

Down-regulated or lower (18):
- AKR1C3 (aldo-keto reductase family 1 member C3)
- BGN (biglycan)
- BHLHE41 (basic helix-loop-helix family member e41)
- CLU (clusterin)
- CSTA (cystatin A)
- ERG (ETS transcription factor ERG)
- FABP4 (fatty acid binding protein 4)
- FN1 (fibronectin 1)
- H4C3 (H4 clustered histone 3)
- HMOX1 (heme oxygenase 1)
- IGFBP7 (insulin like growth factor binding protein 7)
- MAOA (monoamine oxidase A)
- PLAC8 (placenta associated 8)
- POLE2 (DNA polymerase epsilon 2, accessory subunit)
- RPS4Y1 (ribosomal protein S4 Y-linked 1)
- SMAD1 (SMAD family member 1)
- SRPX (sushi repeat containing protein X-linked)
- WNT5A (Wnt family member 5A)
